# Insulin Acetylation Triple Negative GSE124127 1

Organism: Homo sapiens
Source: Enrichr library RNAseq Automatic GEO Signatures Human
Set type: genes differentially expressed between conditions of a GEO RNA-seq study

Up-regulated or higher (250):
OSBPL2 ABTB1 AMPD3 RB1CC1 SERF1A CCN2 WDR48 ARRDC2 PCMTD2 BMPR2 MTCL1 HECA IGF1R DENND3 HBP1 RNF44 DPYSL2 TCP11L2 PIM1 FBXL20 ZBTB44 FAT4 ANKRD28 SNX30 RIGI
NBPF12 HSD17B11 GPRC5A MEF2C CALCOCO1 ANKRD1 TANC1 TFAP2C ASAP2 CYTH2 CD55 ADGRF5 MCTP1 LBH RASD1 RGCC PLEKHM1P1 SORBS2 CEP44 CHMP5 UGCG SERINC3 SVIL SBF2 TP53INP1
MARCHF8 SERINC5 PLSCR4 CDKN1B PDZD2 FST TACSTD2 ETV5 GLCCI1 CARHSP1 BTG1 ULK1 SLC39A10 UBR2 ADGRF1 RAD21 STARD9 WDR45 ATG2A KLHDC2 TXNRD1 CMB9-22P13.1 SMAD3 RNF144A ST3GAL6
EPS8 CEMP1 WDR19 TRANK1 KIF3C CEBPD BTBD8 MTMR10 TNFSF18 ACCS MXD4 DENND11 SATB1 FOXK1 SASH1 NUDT4 CALHM2 HNMT PJA2 TNFSF15 RBL2 PGPEP1 DAAM1 FBXO32 RNF19B
IQGAP3 ETV1 NABP1 BROX BMF MFSD6 TBC1D8 CAVIN2 MAP3K3 CREBL2 TM4SF1 GABARAPL1 NCOA2 PLEKHA7 KLHL5 EPS8L2 RP13-104F24.1 HCAR1 MAT2B NR4A2 IGFBP1 TGIF1 MAGI1 HERPUD1 BMP4
GIGYF1 NIPAL1 TGFBR2 RALGDS NAGK BKGD BCL2L11 UBE2B SH3BP5L NATD1 RALGPS2 MTUS1 THRA KLHDC3 BACH1 AC084219.2 UBALD2 GLUL CBLB ERBB3 KLHL24 TLR4 YPEL5 INSR DUSP4
VGLL3 TRIM2 ZNF704 PDE5A TNRC18 PARD6B ADAMTS12 SLC35E2B LYST CASTOR3P EZH1 ASXL1 KIAA1217 DNAAF9 GTF2IP4 JMY DNAH11 STXBP3 PDCD4 BRD8 ANO9 ENPP1 SNX9 TBC1D3L TFDP2
MADD NR1D1 FOXA2 DYRK1B PNRC1 ATOSA CEP68 SAV1 LRATD2 ACVR2B THBS3 NBR1 PTCH1 PDK2 MTMR11 PGRMC2 ATP9A WNT9A ZNRF2 NUF2 FAM3C CHD6 NLRP1 PCMTD1 ZFYVE1
HEG1 TGFBR3 PIK3C3 AGO4 AF011889.5 ANKRD33B CITED2 LRP6 MARF1 CCNG1 TRAK1 ABHD4 ZBTB40 PIK3IP1 LLGL2 OTUD5 WIPI2 YPEL2 PINK1 SLC2A12 ZNF217 ELF3 PLD1 CREBRF YPEL3
SLC5A3 CCNG2 MARCKS RP11-192N10.2 TNRC6B CHMP1B TMEM243 BNIP3L RETREG3 CFLAR SWAP70 REPS2 VNN1 ADAMTS1 SLC12A6 CTDSP2 CTDSPL IST1 NUAK1 SHROOM3 ZER1 MEGF6 SESN3 NR1D2 TBC1D9

Down-regulated or lower (250):
MSTO1, SEMA7A, PCBP4, CCDC85B, SLC25A44, DIPK1B, SPRYD7, PRR7, SLC25A32, NOP56, PUS7L, DNTTIP2, CARNMT1, FKBP4, EFNB2, ABCA1, VEGFA, PLAUR, CEP170B, DNAJB1, MRPL1, SOX9, CNFN, XPO6, UTP4,
DUSP7, BHLHE40, HIF1A, SERPINH1, PFKFB4, TUBB2A, ODC1, NSUN2, MFSD2A, PNPT1, CYCS, XPO5, PYGO1, CCDC51, MIMS1, TNFRSF12A, RNF31, KLHL18, TBC1D3K, MIEF1, CHST3, SPRED3, TASOR2, MT1F, SHQ1,
DKC1, HMGCS1, HPCAL1, DLG1, GPC1, BRIX1, KRT19, VCF1, LRFN4, DDX31, URB2, RRP1B, POLR1C, MRPS25, NOC3L, SMIM15, STK40, CASP7, YTHDF1, PXN, GTF2H2, PAG1, UTP14A, RARA, PLCB2,
CLCF1, KCTD5, POLR1B, NUP93, POM121C, PGP, NAT10, ISG20L2, DDX18, RPF2, AMD1, HK2, MICAL2, DYNLL2, UTP15, URB1, TLCD3A, MT1E, SRXN1, PPARGC1B, RANBP6, PRMT3, ATAD3A, PTP4A1, ABHD5,
CCND1, POLR3H, AEN, POLR1A, POLR1G, SRPRB, PAK1IP1, SCARB1, NOP58, NIFK, PNO1, POLR3G, CCDC86, PGAM5, SURF6, HOMER1, DYNLL1, ANGPTL4, ADRM1, TTC4, F3, HMGCR, ABHD6, P2RY2, EHF,
SRSF2, RIOX2, RRP15, MTNAP1, CSRP1, ZNF787, TUBB3, SNAI2, UBE2G2, NIP7, DNAJC11, YWHAG, CD274, PPRC1, NOP2, PNP, RP11-343C2.9, TMEM201, G3BP1, ZNF593, ZYX, FERRY3, SFN, TTC3P1, GRWD1,
CHCHD10, STC1, MRTO4, RRP12, PORCN, PUM3, LLPH, CDCA7, NUFIP1, ZNRF3, LRRC8E, IPO4, FKBP5, HBEGF, RRP36, CDC20, NOL6, PDLIM4, PUS7, PDLIM7, CCNE1, WDR43, RNF138, MTA2, RAPH1,
GEMIN5, SH3RF1, NECTIN1, CLUH, EIF3CL, GPATCH4, C19orf48P, ZNF430, AKIRIN1, PMEPA1, SLC2A1, DSEL, ATP6V0A2, IL1RAP, ELL2, NOAZFP, BYSL, OSBPL6, TMEM97, TAF13, RGS4, CH17-12M21.1, IPPK, PHLDA2, EFHD2,
RBM14, MAK16, MTSS2, DCUN1D5, NEIL2, FARSA, NCS1, OTUD6B, STRIP2, FOXD4, IMP4, TOR3A, ABCF2, FLNC, NAA15, EEF2KMT, JPH1, ACTG1, TRIM14, GTPBP4, LONRF3, TOMM40, WDR3, KNOP1, B3GNT5,
NFIX, LANCL3, ETF1, USP38, MT2A, RRS1, MT1X, USP36, PPAN, SLC9A1, MRPS30, ITGA3, DHX37, PDCD11, SRA1, TNC, SMAP2, DHX34, CDV3, UBE2S, SOWAHC, SNRPD1, MYO1B, DDX21, COA7

Study: GSE124127
